Set: MAP2K3 SELECTIVE CARDIAC INDUCED OVEREXPRESSION OF THE A CONSTITUTIVELY MOUSE GSE3530 SAMPLE 987
Species: Mus musculus
Database: KEA3, kinase perturbations GEO library
Content: genes that change after a single kinase is perturbed (GEO study)

Genes (299):
Fmc1, Atp5mj, 2310061I04Rik, 3930401B19Rik, 6720475J19Rik, Morf4l1-ps1, Abcc9, Abracl, Acaa2, Acadm, Acadvl, Acat1, Aco2, Acot7, Acta2, Actr3b, Ak1, Aldh6a1, Anapc13, Ank1, Ano10, Antxr2, Apbb1, Aplnr, Apobec2,
Apoo, Aqp1, Arl2bp, Asb10, Asb15, Asb2, Atp5f1a, Atp5f1c, Atp5f1d, Atp5f1e, Atp5mc1, Atp5mc3, Atp5me, Atp5mf, Atp5mk, Atp5pb, Atp5pd, Atp5pf, Atp5po, Bckdhb, Bod1, Bsg, C1qbp, Ca14, Casq2,
Cav1, Cavin2, Ccng1, Cd81, Chchd1, Chchd10, Cisd1, Cish, Ckm, Clasp1, Clu, Cluh, Coq2, Coq8a, Coq9, Cox4i1, Cox5a, Cox5b, Cox6a1, Cox6b1, Cox6c, Cox7a1, Cox7a2, Cox8b, Coxfa4,
Crip2, Cs, Rtl8a, Cyc1, Cycs, Gatd3a, Decr1, Dgat2, Dhrs7c, E430024C06RIK, Ech1, Echs1, Eci1, Eci2, Efnb3, Egln1, Ei24, Eif3f, Eif4a2, Emc2, Eno3, Epas1, Ero1a, Etfa, Etfb,
Fah, Fam174b, Fdx1, Fgf13, Fhl2, Fkbp4, Fh1, Fndc5, Fsd2, G0s2, Glrx5, Gm10221, Rps18-ps6, Gm10268, Gm13430, Iqschfp, GM3601, Gm6402, Gm8225, Gm9790, Gmnn, Gmpr, Gng11, Got1, Gpd1l,
Gstk1, Gstp1, Hacd1, Hadh, Hibadh, Higd2a, Hmgb3, Hopx, Hrc, Hspa5, Hspd1, Htra1, Idh2, Idh3a, Idh3b, Idh3g, Iscu, Kdg4, Ldhb, Lmod3, LOC100503721, LOC100505088, Lpin1, Lsm3, Maob,
Mcee, Mdh2, Mgst3, Micos10, Mlf1, Mmadhc, Mov10l1, Mpc2, Mrpl2, Mrpl30, Mrpl39, Mrpl42, Mrpl55, Mrps35, Mtfp1, Myadm, Myl7, Mylk4, Naa20, Ndrg4, Ndufa1, Ndufa10, Ndufa11, Ndufa12, Ndufa13,
Ndufa2, Ndufa3, Ndufa5, Ndufa6, Ndufa7, Ndufa8, Ndufa9, Ndufb10, Ndufb11, Ndufb2, Ndufb4, Ndufb5, Ndufb6, Ndufb7, Ndufb8, Ndufb9, Ndufc1, Ndufs1, Ndufs2, Ndufs3, Ndufs6, Ndufs7, Ndufs8, Ndufv2, Ndufv3,
Nme2, Nnt, Nrp1, Nudt4, Nudt8, Oat, Oaz1, Obscn, Pacsin2, Pah, Pdcd5, Pdhb, Pgam2, Pgap4, Pgm5, Phb1, Phyh, Pkm, Polr2m, Popdc2, Ppm1k, Ppp2r3a, Pptc7, Prdx3, Prdx5,
Psap, Ptgds, Ptgr3, Pxmp2, Pygm, Qdpr, Rab3a, Rap1gap2, Rbpms2, Rcan2, Reep5, Retreg1, Rhot2, Rnaset2a, Romo1, Rpl3l, Rpl7a, Rpl9, Rplp0, Rps2, Rps27rt, Rps29, Rps8, Rsph3b, Samm50,
Sar1b, Saraf, Sdha, Sdhb, Sdhc, Sdhd, Slc25a11, Slc25a3, Slc25a34, Slc25a4, Slirp, Smyd2, Sod2, Sord, Srl, Ssr3, Stard7, Sucla2, Suclg1, Suclg2, Sumo2, Tcaim, Timm23, Timm44, Tle5,
Tma7, Tmem147, Tmem50b, Tmem65, Tmem70, Tmx1, Tnni3, Tomm5, Tsc22d1, Tspan13, Ttll1, Tuba4a, Tuba8, Uba52, Unc45b, Uqcr11, Uqcrb, Uqcrc1, Uqcrc2, Uqcrfs1, Vdac2, Vdac3, Vegfb, Yipf7
